Bnst Social Defeat Csds GSE122840 1
Mus musculus, Enrichr library RNAseq Automatic GEO Signatures Mouse

Study: GSE122840
Set type: genes differentially expressed between conditions of a GEO RNA-seq study

Up-regulated or higher (250):
Aars2, Abca2, Abca3, Abca7, Abcc10, Abcc8, AC149090.1, Acaa1a, Acadvl, Adam15, Adam8, Adamts10, Agbl5, Agrn, Aifm3, Akap8l, Als2cl, Ankrd13d, Ankzf1, Apeh, Arhgap4, Arhgef25, Atad3a, Atg16l2, Atg2a,
Atxn7l2, Bag6, Bcan, C4b, Cacna2d2, Cad, Carmil3, Cbs, Cc2d1b, Cdan1, Cdc25b, Celsr3, Cep250, Ciz1, Clasrp, Clcn2, Cnot3, Col11a2, Col16a1, Col7a1, Cpne6, Cpsf1, Cpt1b, Csmd2, Cul9,
Dcaf11, Dcaf15, Ddx23, Ddx39a, Ddx41, Dennd6b, Dgkq, Dhx33, Dicer1, Dnase1l2, Dock6, Dot1l, Gpt, Dpp7, Dpysl4, Dus3l, Dvl1, Dvl2, E4f1, Ecm1, Edc4, Eef1d, Eme2, Erbb3, Fbf1,
Fhl1, Flii, Flna, Foxred1, Fuz, Gba1, Gcdh, Gcn1, Gdpd2, Gga3, Gls2, Gm3257, Gm37601, Gm38356, Gm44984, Gm4791, Gmip, Gpr108, Gtpbp2, Ppox, Hdac3, Hdac6, Hectd3, Hid1, Idh3g,
Ift140, Ift172, Ikbkb, Il11ra1, Inpp5b, Inpp5j, Ints11, Ints3, Ipo4, Iqgap1, Itga10, Itga7, Itih3, Kcnt1, Kif21b, Kif3b, Klhl17, Kmt2b, L3mbtl1, Lama5, Lmbr1l, Lonp1, Lrp1, Lrrc45, Madd,
Mamdc4, Man2c1, Map3k12, Map4k2, Mapkbp1, Mars1, Med12, Med24, Mib2, Miga2, Mlxip, Msh4, Mus81, Mybbp1a, Myo1a, Myo1c, Myo9b, Naprt, Nbeal2, Neurl4, Nprl2, Nrbp2, Odf2, Ogdhl, P3h1,
Pank4, Pcyt2, Phka2, Pi4ka, Pisd, Pitpnm1, Pla2g3, Plcg1, Plekhg4, Plod3, Plxna3, Plxnb1, Plxnb3, Pnpla6, Polg, Ppip5k1, Pkd1, Prl8a1, Prss36, Ptpn23, Qars1, Qtrt1, Rapgef3, Pan2, Rec8,
Recql5, Rgl2, Rgs11, Rhpn1, Ring1, Rnf112, Rnf123, Rnf213, Rnf215, Rnf25, Rnf31, Rps6kb2, Rtel1, Rusc1, Safb2, Scrib, Sec14l5, Septin4, Sfi1, Sgsm3, Shkbp1, Sirt7, Skic2, Slc12a4, Slc2a4rg-ps,
Slc38a3, Slc4a11, Slc4a3, Snapc4, Snx32, Spag5, Spata6l, Spg7, Srpk3, Srrt, Ssh3, Sspo, Stab1, Stac3, Stat2, Stk11ip, Sympk, Szt2, Tas1r3, Thada, Tln1, Tm6sf2, Tmem214, Tmem38b, Traf7,
Trafd1, Trmt1, Trmt2a, Tsc2, Ttll4, Tubgcp6, Tyk2, U2af1l4, Ubr4, Uckl1, Usp11, Usp19, Vars2, Vmn2r-ps114, Wdr90, Wdr97, Wnk4, Xkr8, Zbtb48, Zfp598, Zfp692, Zfr2, Zgpat, Zmym3, Zswim8

Down-regulated or lower (250):
Mecp2, Sowaha, Crim1, Fam163b, Insm1, Yaf2, Ccdc184, Kdelr2, Arl8b, Ppp3ca, Scn2b, Zfp438, Cpa2, Rab10, Lypd1, Ywhah, Rnf227, Qki, Lpar1, Sdc4, H2ax, Tspyl1, Zbtb38, Ubfd1, Sox9,
Zfp503, Spred2, Vdac1, H1f4, Samd8, Mal, Ube2e2, Id3, Stau2, Pclo, BC030336, Dab1, Golph3, Ywhag, Reep5, Ube2ql1, Atp5mc2, Ier5l, Fgf14, Tmem33, Nrxn2, Mrfap1, Rap2b, Tmsb10, Ube2v2,
Dnal1, Atxn7l3b, Dgkk, Ywhaq, Krt77, Dynll2, Fkbp3, Gabrb1, Skp1, Fkbp1a, Stk39, Rab3c, Pfdn4, Znrf2, Hnrnpa0, Ntrk3, Rab12, Atp1b1, H1f0, Pbx1, Lhfpl3, Ywhaz, B4galt6, Vamp7, Cbx4,
Spryd7, Golm2, Mal2, Dact3, Smim10l1, Gna13, Epm2a, Nrxn3, Phactr3, Nsg1, Btf3l4, Frat1, Cadm2, Tspan3, Hapstr1, Rgmb, Nefl, Ndfip1, Slitrk1, Gsr, Dr1, Nipa2, Bloc1s6, Nus1, Fa2h,
Btc, Anp32e, Tspan5, Olig1, Lyrm4, B230219D22Rik, Rtn3, Rgs20, Nap1l3, Elmo1, Pcp4l1, Zfp36l2, Celf1, Zfp804a, Foxp1, Nxph1, Cdr1, Rgs5, Xiap, Snx12, Smad6, Rraga, Ermn, Syn1, Snw1,
Hmgb1-ps9, Plscr1, Epm2aip1, Ptges3, Irf2bp2, Cav1, Mgat2, Nucks1, Grin2b, Rcan3, Rhob, Hsp90aa1, Nanos1, Ube2h, Elavl1, Foxp2, Dbx2, Purb, H1f2, Msl1, Tmem47, Eif5a2, Laptm4a, Eid1, Ranbp1,
Arb2a, Zdbf2, Mef2c, Ttbk2, Sod2, Myt1l, Pcdh17, Spin1, Ncam1, Irf2bpl, Id1, Frrs1l, Gpr27, Nap1l2, Gnao1, Tspan12, Slc35e4, Fundc1, Pfn2, Chaf1a, Gabarap, Tspyl4, Schip1, Fam76a, Sh3bgrl,
Selenot, 1110032F04Rik, Fam174a, Prkce, Coq10b, H2ac25, Bbx, Gm4956, Meis2, Lratd1, Ypel5, Selenok, Gabrb2, Marcks, Ywhae, Ccni, Plppr4, Bri3bp, Pnrc1, Trim59, B930094E09Rik, Slitrk5, Minar2, Gal3st4, Tceal3,
Hapln1, Dpysl2, Arf3, Trir, Ntrk2, Gm10762, Mrpl1, Tmsb4x, Cdv3, Grin2a, Sh3rf1, Pcdh9, Tymp, Rhbdf2, Id4, Marcksl1, Ngfr, Cox8a, Jund, Yeats4, Cngb1, Rit2, Samd5, Slc35f3, Mttp,
Slmap, Fbxw7, Slc1a2, Vapa, Map1b, Mfap1b, Grid1, Camk2n1, Tnfrsf21, Pcdhb17, Ptn, Dbpht2, Lonrf2, Nucleolin, Fmn2, Cplx2, Stk24, Tmem158, Hlf, Map7d2, Rgs7bp, Selenop, Bex3, Ffar2, Tmbim6
